Organism: Homo sapiens
Source: Enrichr library LINCS L1000 CRISPR KO Consensus Sigs
Set type: genes differentially expressed after knockdown, knockout, mutation or overexpression of the named gene
Resource: https://maayanlab.cloud/sigcom-lincs/#/Download

Up-regulated or higher (248):
AOC1, TBX2, NUDT4, AKR1C3, RNASE3, TCN1, KYNU, DMTF1, MYRF, SEMA3B, OPHN1, SMAD6, SLC6A14, PPP1R13B, SLC47A1, GPD1L, TAL1, UMOD, KLK6, PADI3, ID1, MME, LRP4, KLK11, LCN2,
CYP4F3, HMGCS2, GJA1, CEACAM5, CLIC3, VWA8, GPX2, KLK8, ATP10B, UBE2J1, SALL1, MBOAT2, RAB21, ACE2, SLC27A2, SLPI, MSLN, RPS4Y1, PODXL, HBD, PUS7, C1QBP, CD74, CFI, PDZK1IP1,
CEACAM1, GPRC5A, EIF2S3, MCCC2, LTA4H, CENPE, WWC1, RIDA, CDC42SE1, TMPRSS4, NPM1, MECOM, SLC22A8, CREB3L2, KRT13, SERPINB1, MDFIC, SRSF1, CUBN, ZNF185, TSPAN8, TRIP6, TGM1, CXCL5, POU2AF1,
PCNA, TRIM16, CAV2, PRG2, WFDC1, FERMT1, DHRS9, ID4, NPAS2, HLA-DRA, GGT1, KCNJ15, CRNN, BLVRB, MYOF, SLC12A1, SERPINE2, MPHOSPH8, CLIC5, VAMP7, ADI1, CSGALNACT1, CLTB, CD79B, HHEX,
ALDH3A2, TRAP1, PTCH1, PRKCA, MMP12, ANOS1, EPHB2, MALL, NHERF1, KLK10, CLC, POLE2, OLFM4, HACD3, AKR1B10, PDE8B, MS4A3, CXCL3, ELANE, ZNF589, ADM, PCLAF, SPTBN1, CASP10, SERPINB3,
FUT3, S100A8, TMPRSS2, TSPAN7, PAK1, AZU1, VDAC1, XPO7, SPRR3, OSBPL10, TGM3, VBP1, CA2, F3, HILPDA, ALDH5A1, EIF1AY, MYB, CHD7, RHCG, DUOX2, ABLIM1, CYP24A1, EGR1, MCM6,
PHLDA2, TMPRSS11E, PI3, TNFSF10, SCRIB, SLC39A4, SLC25A13, MPO, ID3, SEMA3A, ANXA2, CRYBG1, DEFA4, RNH1, CEMIP, FGFR3, FSCN1, PDZD8, RUFY1, MATN2, SLC4A1, KCNJ16, PSCA, TMPRSS11D, CARMIL1,
CELSR1, S100P, BPI, CEACAM8, NOX1, CALB1, P3H2, NMB, WNT5A, SEMA3F, CDH17, TGM2, AMMECR1, CA12, GSTP1, CDH16, GPX3, KRT81, FZD5, CARHSP1, SATB2, CIAO3, CNN2, NCOA4, PLAT,
STOM, NPHS2, PITX1, SPOCK2, TMEM243, P2RY2, SLCO1B3, STC1, S100A10, CETN2, SCEL, NEBL, ABCG2, L1TD1, SORD, GABRE, KDM5D, SLC7A5, NQO1, NELL2, TKT, DPEP1, ALDH3A1, S100A9, LEF1,
ANXA3, NSDHL, CDA, TBCA, RREB1, DEFB4A, KRT6A, NTS, RNASE2, CYP3A5, SULT1C2, FOXF1, PIP5K1B, ITGA6, HSD11B2, KRT16, GPATCH8, MGAM, S100A12, CDH6, CHP1, CEACAM6, TGFBR2

Down-regulated or lower (244):
MX1, MYBL1, APH1A, TYMP, C1RL, ITGBL1, RGS4, ARHGEF40, MGP, TRPS1, IKZF1, IFIH1, HERC6, PENK, RNPS1, A2M, GAREM1, RNF115, S100A2, CHI3L1, FADS2, KRT14, LY96, IFI44L, CPVL,
DSE, RGS16, SMURF2, RECQL, CCN3, TUBA1A, C1QB, LSM5, KRT19, CRY1, FKBP1B, SORL1, NNMT, CLU, CD163, GPX4, IRX5, LAMP2, TMEM176B, NCALD, MCTP1, FNDC3A, MEOX2, MFAP2, EIF5A,
CTSK, DCLK1, DNAJC12, P4HA1, CEP170, MCOLN1, PDGFD, FAM110B, RGS3, ZBTB10, PCSK1, TYROBP, SPINK2, RDH14, ENPP1, OAS2, FKBP11, PBX3, DPT, SPATS2L, COMP, TMSB15A, TIMM22, SCG5, PDLIM3,
TRIB3, SIGLEC1, CPB1, HYOU1, IFNAR2, KLF6, CEBPG, COL6A2, GLS, OMD, C1QA, HAUS3, AREG, SLC25A14, SPARCL1, TMEM176A, FNBP1, IL13RA2, RSAD2, TMEM258, CAMKK2, RLN2, PTX3, TUBB3, SFXN3,
TTBK2, CGRRF1, IFIT1, NOTCH2NLA, CHN2, F13A1, SGCE, APOD, CTSZ, PEG3, HLA-DQA1, PRKACB, ZNF160, CD302, BCHE, CLEC7A, AZGP1, NBPF10, GPR183, SRPX, GNG11, ARMCX1, UAP1, ANPEP, CP,
CCL19, ZBTB43, C1R, SNAP25, NFKBIE, MMP7, FGFR1, SCGN, COL2A1, TLR4, SOAT1, RUFY3, ACSL1, TUBB4B, XAF1, CLGN, ICAM2, RNASE1, PELI1, PPIB, PDGFRL, THBS4, FXYD6, PID1, SERPINF1,
CCN1, AOX1, MAOB, WASL, DKK1, MBP, ZNF331, MFAP5, SLC2A6, OAS1, PLA2G2A, IFI44, NUPR1, PIP, MMP2, GPNMB, MLF1, PDE4DIP, KRT23, SMAD1, PPM1B, RBP4, CCP110, RORA, ERG,
IFI6, LDOC1, CPE, KRT5, SFN, FAM131A, NUCB2, SPON2, CD84, IL6R, PEG10, SERPING1, VTCN1, ISG15, MMP19, LGALS1, CHI3L2, PTGIS, ZNF329, NTRK2, TNFAIP6, HMOX1, MICAL2, CXCL10, CXCL14,
GUCY1A1, ABCB1, TSPYL5, KLF10, TEX30, CXCL13, FAP, TWIST1, ATP2B2, SCRG1, ZCCHC2, DLK1, EOGT, KRAS, CD36, SPAG16, STAB1, REEP1, RTN1, BAD, DDAH1, CILP, PRUNE2, CFH, DCN,
CFB, COPS7A, HERC5, PROM1, AHR, LY6E, WDTC1, VKORC1, FBLN2, AZI2, PLIN2, THBS2, APLP2, FGL1, PUDP, MAGED1, QKI, ZIC1, SEC24D

Gene set: IDH3A
